CPC020 VCAP 6H-cladribine-10.0
Homo sapiens, Enrichr library LINCS L1000 Chem Pert

Set type: genes differentially expressed after treatment with a drug or compound
Resource: https://clue.io/

Up-regulated or higher (11):
CASP10, HLA-DRA, AKR1C1, CAPN10, GUF1, BRCA2, SLC22A1, CDC14B, ENPP1, XBP1, ARHGEF3

Down-regulated or lower (58):
- ACTB (actin beta)
- ACTR5 (actin related protein 5)
- ANKRD27 (ankyrin repeat domain 27)
- APAF1 (apoptotic peptidase activating factor 1)
- APPBP2 (amyloid beta precursor protein binding protein 2)
- ARHGDIB (Rho GDP dissociation inhibitor beta)
- ARHGEF10 (Rho guanine nucleotide exchange factor 10)
- ARHGEF40 (Rho guanine nucleotide exchange factor 40)
- ARMC8 (armadillo repeat containing 8)
- ASB1 (ankyrin repeat and SOCS box containing 1)
- ATP5MJ (ATP synthase membrane subunit j)
- BAD (BCL2 associated agonist of cell death)
- BCKDHB (branched chain keto acid dehydrogenase E1 subunit beta)
- BTN3A1 (butyrophilin subfamily 3 member A1)
- CCND2 (cyclin D2)
- CD47 (CD47 molecule)
- CD6 (CD6 molecule)
- CD84 (CD84 molecule)
- CDKL5 (cyclin dependent kinase like 5)
- CHIC2 (cysteine rich hydrophobic domain 2)
- CHKA (choline kinase alpha)
- CIC (capicua transcriptional repressor)
- CLDN9 (claudin 9)
- CNIH1 (cornichon family member 1)
- CNOT7 (CCR4-NOT transcription complex subunit 7)
- COL4A6 (collagen type IV alpha 6 chain)
- COL5A1 (collagen type V alpha 1 chain)
- DAXX (death domain associated protein)
- DEGS1 (delta 4-desaturase, sphingolipid 1)
- EGFR (epidermal growth factor receptor)
- EIF4G1 (eukaryotic translation initiation factor 4 gamma 1)
- ELMO1 (engulfment and cell motility 1)
- FGF18 (fibroblast growth factor 18)
- FRAT1 (FRAT regulator of Wnt signaling pathway 1)
- FUBP1 (far upstream element binding protein 1)
- GPATCH3 (G-patch domain containing 3)
- GPR25 (G protein-coupled receptor 25)
- GRK3 (G protein-coupled receptor kinase 3)
- GSTA1 (glutathione S-transferase alpha 1)
- GTF2A1 (general transcription factor IIA subunit 1)
- GUCA2B (guanylate cyclase activator 2B)
- H2AC8 (H2A clustered histone 8)
- HROB (homologous recombination factor with OB-fold)
- IGHM (immunoglobulin heavy constant mu)
- IPPK (inositol-pentakisphosphate 2-kinase)
- ITGB5 (integrin subunit beta 5)
- LSR (lipolysis stimulated lipoprotein receptor)
- MAP2K2 (mitogen-activated protein kinase kinase 2)
- MEIS3P1 (Meis homeobox 3 pseudogene 1)
- MYL9 (myosin light chain 9)
- NBR1 (NBR1 autophagy cargo receptor)
- NCR3 (natural cytotoxicity triggering receptor 3)
- OXCT1 (3-oxoacid CoA-transferase 1)
- PLA2G2E (phospholipase A2 group IIE)
- PSME2 (proteasome activator subunit 2)
- RPN1 (ribophorin I)
- STAT5B (signal transducer and activator of transcription 5B)
- TFDP1 (transcription factor Dp-1)
